Organism: Homo sapiens
Source: Harmonizome dataset LINCS L1000 CMAP Signatures of Differentially Expressed Genes for Small Molecules
Set type: small molecule perturbation
Association: gene-small molecule associations by differential expression of gene following small molecule perturbation
Measurement: gene expression by L1000 assay

Increased expression (43):
ACSL1 ADAMTS1 ADD3 AKAP12 AQP9 CD36 CXCL8 EFNB2 EFS EGR1 EGR3 EIF4B EIF5A EMX2 FKBP5 HEPH ICA1 IL13RA2 KCTD12 KIF5C MCL1 MINDY1 NEBL NEFL NFIB
NOL3 NRN1 PCDH9 PLBD1 POU4F1 PRSS3 PTX3 RARRES1 RGS4 SAP30 SNAP25 SPRY2 TFF3 TLR4 TSPAN8 TXNIP UCHL1 VCAN

Decreased expression (41):
- IGLL3P (immunoglobulin lambda like polypeptide 3, pseudogene)
- RTN2 (reticulon 2)
- 1060P11.3
- LITAF (lipopolysaccharide induced TNF factor)
- PLXNC1 (plexin C1)
- JCHAIN (joining chain of multimeric IgA and IgM)
- PEX11A (peroxisomal biogenesis factor 11 alpha)
- PDGFC (platelet derived growth factor C)
- IGHD (immunoglobulin heavy constant delta)
- RPS4Y1 (ribosomal protein S4 Y-linked 1)
- KDM5D (lysine demethylase 5D)
- RUNX3 (RUNX family transcription factor 3)
- NEB (nebulin)
- IGKC (immunoglobulin kappa constant)
- SLC27A2 (solute carrier family 27 member 2)
- TNFAIP8 (TNF alpha induced protein 8)
- SPR (sepiapterin reductase)
- RGS1 (regulator of G protein signaling 1)
- DDX3Y (DEAD-box helicase 3 Y-linked)
- SERPINF1 (serpin family F member 1)
- PLAU (plasminogen activator, urokinase)
- CADM1 (cell adhesion molecule 1)
- MZB1 (marginal zone B and B1 cell specific protein)
- TMSB15A (thymosin beta 15A)
- CAV1 (caveolin 1)
- H1-2 (H1.2 linker histone, cluster member)
- IGHM (immunoglobulin heavy constant mu)
- H2BC8 (H2B clustered histone 8)
- RDX (radixin)
- OPN3 (opsin 3)
- IGLV2-23 (immunoglobulin lambda variable 2-23)
- CCL5 (C-C motif chemokine ligand 5)
- IGKV4-1 (immunoglobulin kappa variable 4-1)
- EIF1AY (eukaryotic translation initiation factor 1A Y-linked)
- HSPA2 (heat shock protein family A (Hsp70) member 2)
- EPAS1 (endothelial PAS domain protein 1)
- IGLJ3 (immunoglobulin lambda joining 3)
- IGKV1-5 (immunoglobulin kappa variable 1-5)
- IKZF1 (IKAROS family zinc finger 1)
- BEX4 (brain expressed X-linked 4)
- MLLT3 (MLLT3 super elongation complex subunit)

Gene list: BRD-K88378636_withaferin-a_MCF10A_3_h_0.04_um
